Gene set: Myocardial Infarct Border Zone GSE128034 1
Species: Mus musculus
Database: Enrichr library RNAseq Automatic GEO Signatures Mouse
Study: GSE128034
Set type: genes differentially expressed between conditions of a GEO RNA-seq study

Up-regulated or higher (249):
Sec22c Rreb1 Pdzrn3 Golgb1 Lars2 Gcm1 Jcad Ppp4r1l-ps Prrc2a Tns2 Col4a4 Cacna2d4 Igsf11 Scrib Peg3 Zmiz2 Smarcb1 Smad7 Map1b Ush1c Hspg2 AC168977.1 Epha5 Potefam3b Map7d1
Sorbs3 Ntm Zfp608 Rgs17 Slc9b2 Gpc6 Plppr4 Gm29288 Pakap Or2h1b Cnot12 Ednrb Kmt2b Gm14914 Rph3a Fmnl3 Thbs4 Arid5b Mast3 Bmp3 Ssh1 Gm10563 Klra2 Rasgrf1 Slc7a13
Nfatc1 Dlx6 Pak6 Dcbld2 Man2a2 Smpd3 Srrm2 Gm28035 Niban3 Tchp Pbxip1 Gnas Erdr1x Tigit Nr1h2 Zbtb7b Serpine1 Slc16a7 Msn Sh3bp2 Rcan1 Slc60a2c Des Galnt13 Taf3
Acta1 Apool Rtl1 Scn5a Zfp36 Ahdc1 Runx2 Tgm2 Gm15807 Zfp395 Tiam2 Tead3 Kalrn RP24-502D8.3 Ubc Ovgp1 Actn4 Plec Rab11fip3 1110002E22Rik Myh10 Gm4962 Bcl9l Atn1 Slc39a13
Gm15185 Amotl1 Irs1 Trrap Pdgfa Ceacam20 Mthfr Mapt Ptprf Speg Shank1 4930444P10Rik Pou3f3 Invs Tfap2a Gse1 Ercc2 Cacng4 GM10038 Lrrc7 Dhx38 Pou2f2 Arf3 Atxn7l1 Mid1
Adgrv1 Ptma Bud23 Per3 Lemd3 Slc1a3 Pax6 Inppl1 Pdlim7 Mrip-ps Best3 Myh9 Gm14741 Rasl11b Sh3pxd2b Ifi203 Gm6092 Als2cl Sh3rf3 Plp1 Spaca6 Rilpl2 Zfp37 Cplx2 Plk2
Zfp523 Mlph Prdm16 Kif5a 4930579G24Rik Rab11fip5 Clrn1 Irs2 Arhgap23 Hipk2 Pelp1 Tenm1 Itga5 Rnaseh2b Gm8502 Nr4a1 Hes7 Crb1-ps Ehmt2 Usp17la Igfbp4 Insrr Trmt10a Xirp2 Atp2b4
Chrnb1 Gm19203 Tjap1 Stxbp6 Foxj2 Dkk2 Cryab Uck2 Zc3h4 Alx4 Eno2 Scaf1 Ncam1 Clcn7 Slc35d1 Gm5903 RP23-221P20.2 Cspg4 Prune2 Rbpms2 Pou1f1 Podn Ryr3 Plekho1 Ube2u
Zfp579 Atosb Inpp5f Cdk15 Tln1 Arid4a RP23-154H18.2 Gmip Tbx18 Chst3 Bicra Rhox8 Alpk3 Ndufb2 Map1a Fam229b Cep164 Med15 Bco1 RP24-462N24.2 Vwa7 Serpina9 Fbln2 Syt15 Fcgr2b
Gm16204 Lif Kank1 Shroom3 Fam124a Dlgap4 Ddi2 Dmtf1l Flna Srsf4 Ahnak2 Zfp526 Fbrsl1 Gm3755 Mrgpre Adss1 Mybbp1a Myo18b Phex Piezo1 Sfrp1 Cttnbp2nl Cuedc1 Dgkz

Down-regulated or lower (250):
1700109H08Rik, A730049H05Rik, Abhd10, Acad9, Acsl1, Afg2a, Ak3, Akap19, Akr1b1, Alas2, Aldh9a1, Alkbh7, Arhgap9, Atp5pb, Atp6v1g1, Atpsckmt, B130006D01Rik, Bod1, Bola1, Calhm2, Capza2, Casp4, Cbx5, Ccdc127, Cd164,
Cd209c, Cd34, Cdc37l1, Cdip1, Ces1d, Ces2b, Cfap91, Cgref1, Chchd4, Chchd7, Chpt1, Churc1, Cln5, Cmtm4, Cnbp, Col17a1, Cox6c, Cpa6, Crb2, Crot, Cryzl1, Ctu1, Cxcr6, Cyb5r2, Cyb5r4,
Czib, Dcaf10, Dcdc2c, Ddi1, Dennd11, Dhx9, Dipk1b, Dmtf1, Dnajc9, Dph7, Dram1, Drc8, Duxf5, Dynlt3, Efnb3, Emc9, Ermard, Evi2a, Ezh2, Fam110b, Fam151b, Fdps, Fgd4, Fndc8, Fsbp,
Fundc2b, Fv1, Fyb2, Gcfc2, Glt28d2, GM10025, Gm10118, Gm10240, Gm10343, Gm12902, Gm13207, Gm13370, Gm13510, Gm13622, Gm13864, Gm13899, Gm14391, Gm14403, Gm15994, Gm16305, Gm18422, Gm18448, Gm2026, Gm20696, GM20721,
Gm20946, Gm21769, Gm29609, Gm37515, Gm37601, Gm42584, Gm42857, Gm43064, Gm43540, Gm44715, Gm44821, Gm44845, Gm5069, Gm6483, Gm7180, Gm9775, Gnpda1, Gpcpd1, Gpr171, Gpr21, Gtpbp8, H2-T13, H2al1g, Hacd1, Hadhb,
Hibadh, Hnrnpdl, Hs3st5, Ints12, Isca1, Jam2, Kcnrg, Kctd16, Krt222, Lgals4, Lrrcc1, Lrrn3, Lrrtm2, Lrrtm3, Lrtm1, Lsm1, Lxn, Map3k2, Marchf8, Mat2a, Mdh2, Med20, Mettl21c, Mfsd1, Mpc2,
Mras, Mrc1, Mrgprh, Mrpl15, Mrpl19, Msh4, Msl3l2, Mterf4, Mx2, Naa20, Nampt, Nanog, Nck1, Ndufab1, Ndufb5, Nrg4, Nsmce2, Nusap1, Ociad1, Omg, Pak1ip1, Pak2, Pcmtd2, Pdpr, Pfkfb1,
Pgk1, Phykpl, Pln, Plscr2, Plscr5, Ppm1l, Ppp1cb, Prdx3, Prkcq, Prl8a1, Prxl2c, Psmd14, Pstk, Pxmp2, Pycard, Rab30, Rbm4b, Rnf139, Rp1, RP23-385F3.1, Rpl10-ps6, Rpl35, Rpp38, Rps2-ps11, Rps6kb1,
Sar1b, Sdcbp, Serinc4, Serpind1, Sh3glb1, Slc16a1, Slc16a8, Slc2a12, Slc33a1, Slc38a3, Smagp, Smim14, Spcs2, Srsf1, Stard7, Stradb, Tank, Tcaim, Tm2d2, Tmem123, Tmem203, Tmem72, Tnfaip8l1, Tpgs2, Trim6,
Tspan1, Txn2, Ubap1, Ube2frt, Ube2n, Ubl3, Utp14b, Vapb, Vcf2, Vcp-rs, Vdac3, Vmn1r58, Wdr45b, Wdr75, Wnt2b, Yae1d1, Zbtb11, Zfp277, Zfp488, Zfp563, Zfp750, Zfp81, Zfp952, Zkscan7, Zscan22
